Set: CRCGN015_MCF10A.WT.HP_24H:D14
Species: Homo sapiens
Database: Harmonizome dataset Carcinogenome Chemical Perturbation Carcinogenicity Signatures
Description: 1,1,1-trichloroethane, technical grade 32.81 um perturbation at 24 h in MCF10A.WT.HP (Carcinogenome)
Set type: small molecule perturbation
Association: gene-small molecule perturbation associations by differential expression of gene following small molecule perturbation
Measurement: gene expression by L1000 assay

Increased expression (21):
CHMP6, CNPY3, IDE, ABHD6, AGR2, RRS1, ZMIZ1, DNAJB1, CNRIP1, ACAA1, ACLY, SATB1, DCUN1D4, BZW2, QPRT, CTSW, PDIA5, CERK, CPAP, RPS6KA1, COMP

Decreased expression (23):
- HMG20B (high mobility group 20B)
- GDF15 (growth differentiation factor 15)
- PRPF4 (pre-mRNA splicing tri-snRNP complex factor PRPF4)
- ACOT9 (acyl-CoA thioesterase 9)
- FHL2 (four and a half LIM domains 2)
- MSN (moesin)
- DNAJA3 (DnaJ heat shock protein family (Hsp40) member A3)
- PCCB (propionyl-CoA carboxylase subunit beta)
- VDAC1 (voltage dependent anion channel 1)
- APOO (apolipoprotein O)
- LOC127933115 (uncharacterized LOC127933115)
- CDKN2A (cyclin dependent kinase inhibitor 2A)
- CSRP1 (cysteine and glycine rich protein 1)
- SHROOM2 (shroom family member 2)
- MFSD12 (major facilitator superfamily domain containing 12)
- POLE3 (DNA polymerase epsilon 3, accessory subunit)
- VPS28 (VPS28 subunit of ESCRT-I)
- BSPRY (B-box and SPRY domain containing)
- MAGEA4 (MAGE family member A4)
- RFPL3 (ret finger protein like 3)
- ZBTB43 (zinc finger and BTB domain containing 43)
- ZNF571 (zinc finger protein 571)
- BDNF (brain derived neurotrophic factor)
